# TRIB3 knockdown 96h A375

Organism: Homo sapiens
Source: Enrichr library L1000 Kinase and GPCR Perturbations
Set type: genes differentially expressed after knockdown, knockout, mutation or overexpression of the named gene
Resource: https://clue.io/

Up-regulated or higher (300):
PCDHB8, JAK3, HABP4, GPR50, GABRG3, SLC66A1, IFNA6, CFAP410, MLL4, FLJ13224, HLA-DOA, TRPC7, LGALS13, ZNF391, KRTAP1-3, CCP110, TAP2, OPA3, SPATA6L, GIPR, EPHB3, ZNF76, PAFAH2, ATXN3L, DDX49,
SIGLEC8, TAS2R10, PTTG2, PRKACA, CFAP68, PSPN, CHRNB4, RPLP1, PPY2P, NFKB2, ZNF80, KRT35, C2CD2L, BAIAP2L2, EPCAM, GDNF, TNP2, FAM13C, CST8, OR2J2, RPS15, CCDC71, HOXB8, SHCBP1L, TACR1,
TBX10, NECTIN1, RPL3, CREBBP, KNL1, ABCA11P, ADRA1A, CFAP43, COQ8B, L3MBTL1, UBXN1, DCLK2, IL23A, C2orf42, ANKS1B, ZBTB33, H4C7, SARDH, GTF3C5, ATP2B3, NUDC, RPL37, LOC57399, MUC1, ULBP1,
TSBP1, MBL1P, WARS2, GRK4, SERBP1, DRD4, LRTM1, SLC26A1, SUV39H2, OR12D2, GNAT1, OBP2A, ANP32CP, FUT7, SLC7A4, MCF2, HNRNPA3P1, NR5A1, MROH7, FNDC8, AATF, NKX3-2, TRIM33, THAP3, TRPM6,
FAM224A, TRMO, SLC6A2, LINC00474, NTN3, FBXO24, NPY4R, FAABTP, PDC, LOC100505960, PIWIL1, RBM34, MYCNOS, IQCH, PFKFB4, ADAM30, ZFYVE9, NDUFAF5, ANKRD53, B3GALT1, LBX1, ACOX1, GPR68, HTR7, H3-4,
NYX, RAB3GAP1, XIAP, KCNH6, FOXD2, TCP10L, C22orf46P, CRYBA4, CBX8, ZNF674, TAS2R13, CNGB1, PCDH11X, VENTXP1, ZNF771, FCGR1A, C5AR2, LOC100294145, HARS1, ERC1, ZNF471, HCG9, P2RX3, GLP1R, LDHAL6B,
PDE6C, E2F2, AMELX, ABCC9, GARNL3, PCDHB6, ADAM2, HSD17B1, NEUROG3, IGH, ADAMTSL2, ZNF79, DENND6B, GLRA1, PMS2P4, SLC19A4P, SRCAP, ICMT, UBQLN2, DOT1L, B3GALT5, CEP104, LZTS1, MSH4, RBMY2FP,
ACVR1B, CDK2, KIF25-AS1, MIA2, PCDHA10, CDK20, TNK1, PTH, BAZ2B, NOS2, PCM1, NPPC, PATJ, ASB4, LOC100130354, NAG18, OR7A10, SAGE1, ELOA2, NPHP4, HES2, TUBB7P, PCDH11Y, SSTR1, SLC2A4,
MYH7B, ACOXL, LINC03124, MKRN3, SLC13A2, MAPK4, KDM5A, ELL, GNRHR, CCDC70, CDKL5, TSKS, CCDC134, CSF2, CDK5R1, KIAA0087, GSC2, BPESC1, STK10, RBP3, ACTL7B, EDA, MEP1B, HCRTR1, AGBL3,
IKZF4, RNF25, GHSR, SPATA31F2P, GAS8-AS1, RANBP17, CSRNP2, GFM1, AANAT, EMX1, GDAP2, FOXD3, KIAA0753, UBQLN3, BBLN, CHRNA10, CHRNE, CEBPA, HTR7P1, GAPDHS, RBMXL2, CNNM2, ST3GAL4, RUNX1, KLF17P1,
OR2F2, MAN1A2, RXFP3, POU3F3, NRAS, S100A6, RARS2, NPBWR2, ASCL2, BTG4, STRN3, C3orf36, GHRHR, LILRA5, SPIN2A, SPO11, SLC4A10, OR3A2, FZD8, PAX8, LOC100287483, IQCK, EXOSC1, PDE12, SEMA3D,
PRKCG, TREH, LY6G6E, RPAP2, DNAH2, AGAP2, OR3A1, QPCTL, SIK2, CT62, GNAT3, SLC6A20, CDX4, LINC00837, BRWD1, CRYGD, OR7E87P, MLNR, NRDE2, BMP8A, KCNQ4, PDZD7, ARSD, SURF2, PCDHB17P

Down-regulated or lower (300):
ADAM22, ADAMTS6, ADAMTS8, ADCYAP1R1, ADNP, ADORA1, AFF1, AGPAT3, AK5, AKAP6, APBA1, APBB1, APOL5, APTX, ARFGAP2, ARHGAP1, ARHGAP35, ARHGEF4, ASIC2, ATG5, ATP2B2, ATP2C1, AURKC, B3GNT4, BDH1,
BTN2A3P, CACNB4, CACNG3, CADM3, CAMK2A, CAPN11, CAPZA2, CASZ1, CCDC177, CCDC82, CD320, CD81, CDC5L, CER1, CFL1, CHAT, CIB2, CLCN4, CMKLR1, CNTN2, COLEC10, COQ3, COTL1, CPNE6, CRYGB,
CTCF, CTDSPL, CUL2, CYB5R4, DAPK2, DCAF4, DCTD, DDX3X, DDX51, DENND2A, DENND4B, DGCR5, DIDO1, DLD, DSCC1, DST, DTNA, DTX2P1-UPK3BP1-PMS2P11, EDA2R, EEF1A1, EEF2KMT, EFR3B, EMILIN2, EPHA5, ERCC8,
ERICH1, ETFA, F2RL2, FAM107A, FAM120C, FAM193B, FAM66D, FBXO41, FGF16, FOXH1, FOXO3, FRMD8, GABRA1, GABRA4, GABRG2, GABRR2, GAD2, GET1, GGA2, GJA9, GMEB2, GNAI2, GNAO1, GOLGA6A, GORASP1,
GP6, GPATCH3, GPR15, GPR176, GRB10, GRIN2B, GRM1, GRM3, GRM7, GTF2E2, GTPBP8, GUCY1A2, HACL2, HAP1, HCG4B, HEMK1, HEXA, HMGXB4, HOXA11, HSBP1, HTR6, HYDIN, IARS2, IFNA4, IL25,
INTS15, IPO9, JPH2, KANSL3, KCNA2, KCNB2, KCNC4, KCNJ10, KCNJ9, KCNN1, KCTD2, KHDC4, KIF1A, KIT, KNOP1, KRT37, KRTAP2-4, LDHB, LGALS1, LOC100130331, LRRC14, MADCAM1, MC3R, MED25, MED4,
MMP26, MPL, MRE11, MTERF4, MTHFR, MTNR1B, MTSS2, NCDN, NCKIPSD, NISCH, NME8, NPAS3, NPPB, NRG2, NRSN2, NRXN1, NT5M, NTRK3, OAZ1, OCLM, OR12D3, OR7E24, ORC3, P2RX7, PCDHGA9,
PDE1C, PFN1, PHEX, PHF24, PHLDB1, PIDD1, PIGO, PIK3C3, PKD2L2, POU3F4, POU6F1, PPBPP2, PPP1R2C, PRAMEF11, PRCP, PRDM2, PRKAG2, PROP1, PRP4K, PRR34, PRY, PURG, QRICH1, QTMAN, RAB11A,
RAB14, RAB5A, RAMP2, RAPGEF1, RASSF7, RBM12B-AS1, RBMS2, REEP5, RFPL1S, RFPL2, RGS7, RIC3, RIC8A, RNF139, RNF185, RNF216, RPL17, RPL21, RPL23A, RPL32, RPL34, RPL39, RPL41, RPL9, RPN1,
RPS10, RPS15A, RPS18, RPS19, RPS20, RPS23, RPS27, RPS3A, RPS4X, RPSA, RXRB, RYK, SCAND2P, SCFD1, SCIN, SCN8A, SCNN1G, SCUBE3, SDHB, SETD4, SGCD, SHH, SIRT5, SLC1A7, SLC24A2,
SLC25A16, SLC5A7, SLC66A3, SLC8A1, SLC9D1, SLCO1A2, SMAD9, SMIM8, SNX13, SOX30, SPACA1, SPANXC, SRPK2, SSBP1, SYN3, TAF1C, TAFAZZIN, TAS2R3, TBC1D2B, TBR1, TCP10L3, TECTA, TFIP11, THAP11, TM9SF3,
TMSB10, TNNI3K, TNR, TPT1, TRBV10-2, TRIB3, TRPA1, TRPC4AP, TSPY1, TULP2, TYRO3, UBOX5, VAMP5, VAV2, VCPIP1, WASHC5, WDR48, WIPF2, YWHAH-AS1, ZFP64, ZIC3, ZNF154, ZNF280B, ZNF335, ZNF507
